Gene list: BRD-K29258781
Species: Homo sapiens
Database: Harmonizome dataset LINCS L1000 CMAP Chemical Perturbation Consensus Signatures
Set type: small molecule perturbation
Association: gene-small molecule associations by differential expression of gene following small molecule perturbation
Measurement: gene expression by L1000 assay

Increased expression (31):
- RPS4Y1 (ribosomal protein S4 Y-linked 1)
- STAT5B (signal transducer and activator of transcription 5B)
- MKNK1 (MAPK interacting serine/threonine kinase 1)
- CDC42 (cell division cycle 42)
- IL15RA (interleukin 15 receptor subunit alpha)
- PKP3 (plakophilin 3)
- GARRE1 (granule associated Rac and RHOG effector 1)
- MMP14 (matrix metallopeptidase 14)
- LRIG2 (leucine rich repeats and immunoglobulin like domains 2)
- CLDN7 (claudin 7)
- ESR2 (estrogen receptor 2)
- TARBP1 (tRNA guanosine 2 -O-methyltransferase TARBP1)
- PLCH2 (phospholipase C eta 2)
- PRKACG (protein kinase cAMP-activated catalytic subunit gamma)
- CCDC30 (coiled-coil domain containing 30)
- SCN2B (sodium voltage-gated channel beta subunit 2)
- MIR600HG (MIR600 host gene)
- CD69 (CD69 molecule)
- HCRTR1 (hypocretin receptor 1)
- NIPAL3 (NIPA like domain containing 3)
- KDM5D (lysine demethylase 5D)
- USP9Y (ubiquitin specific peptidase 9 Y-linked)
- HTR1B (5-hydroxytryptamine receptor 1B)
- CAMK2N1 (calcium/calmodulin dependent protein kinase II inhibitor 1)
- MMP13 (matrix metallopeptidase 13)
- EIF1AY (eukaryotic translation initiation factor 1A Y-linked)
- PSMD9 (proteasome 26S subunit, non-ATPase 9)
- DGKQ (diacylglycerol kinase theta)
- DDX3Y (DEAD-box helicase 3 Y-linked)
- SREBF1 (sterol regulatory element binding transcription factor 1)
- IFNAR1 (interferon alpha and beta receptor subunit 1)

Decreased expression (81):
THAP11, GNAI1, GUCA1A, XIC, TAF7, HOXC10, CNPY3, ZDHHC6, ALDOA, P4HA1, GRM6, SOX30, ISL1, TMEM11, DNAI2, KYAT1, TMOD2, KIF20B, ZBTB6, GATM, RPGRIP1L, FBXO11, IFT81, LYN, KIF15,
KIF11, CYLC2, TUFM, SMC1A, TMSB15A, CCDC181, MNS1, LY6G5C, EPHA3, PPP2R5D, GTPBP10, ATP12A, IL37, NBEA, SYCP1, PGRMC2, DRC8, DUSP3, NELFB, TNIK, HS3ST3A1, HIF1AN, RRAGD, GAN, CRISP3,
INVS, PRKAA2, EDF1, PCDHA3, UQCRB, CHRNA9, GLCE, MUC5AC, IDH3G, ASB7, HAND2, PCYT1B, SMPD3, VDAC2, CNTN6, NGRN, HOXC11, KRT84, YIPF3, TRMT44, HDAC3, ADRB1, IK, EIF4B, AFAP1,
ID4, BRD3OS, PIERCE1, CUTC, RRAD, TRIM32
